Organism: Homo sapiens
Source: Enrichr library LINCS L1000 Chem Pert
Set type: genes differentially expressed after treatment with a drug or compound
Resource: https://clue.io/

Up-regulated or higher (99):
- ACKR3 (atypical chemokine receptor 3)
- AKR1C1 (aldo-keto reductase family 1 member C1)
- AKR1C3 (aldo-keto reductase family 1 member C3)
- APOD (apolipoprotein D)
- ATP9A (ATPase phospholipid transporting 9A)
- AZGP1 (alpha-2-glycoprotein 1, zinc-binding)
- BNIP3L (BCL2 interacting protein 3 like)
- BTG1 (BTG anti-proliferation factor 1)
- BTG2 (BTG anti-proliferation factor 2)
- C1QB (complement C1q B chain)
- CAMK2N1 (calcium/calmodulin dependent protein kinase II inhibitor 1)
- CCNG1 (cyclin G1)
- CCNG2 (cyclin G2)
- CCNI (cyclin I)
- CD163 (CD163 molecule)
- CD44 (CD44 molecule (IN blood group))
- CLEC2B (C-type lectin domain family 2 member B)
- CST1 (cystatin SN)
- CST3 (cystatin C)
- CTDSP2 (CTD small phosphatase 2)
- DHRS2 (dehydrogenase/reductase 2)
- DKK3 (dickkopf Wnt signaling pathway inhibitor 3)
- DNAJC12 (DnaJ heat shock protein family (Hsp40) member C12)
- EFNA1 (ephrin A1)
- EGR1 (early growth response 1)
- EIF3D (eukaryotic translation initiation factor 3 subunit D)
- EIF3F (eukaryotic translation initiation factor 3 subunit F)
- EIF4B (eukaryotic translation initiation factor 4B)
- EPS8 (EGFR pathway substrate 8, signaling adaptor)
- ERBB2 (erb-b2 receptor tyrosine kinase 2)
- ERBB3 (erb-b2 receptor tyrosine kinase 3)
- EVL (Enah/Vasp-like)
- FBN2 (fibrillin 2)
- FOXO4 (forkhead box O4)
- GADD45A (growth arrest and DNA damage inducible alpha)
- GOLPH3L (golgi phosphoprotein 3 like)
- GPNMB (glycoprotein nmb)
- GRN (granulin precursor)
- GUSBP3 (GUSB pseudogene 3)
- H2AC6 (H2A clustered histone 6)
- H2BC5 (H2B clustered histone 5)
- HBP1 (HMG-box transcription factor 1)
- HES1 (hes family bHLH transcription factor 1)
- HLA-E (major histocompatibility complex, class I, E)
- HMOX1 (heme oxygenase 1)
- HSD17B11 (hydroxysteroid 17-beta dehydrogenase 11)
- IER5 (immediate early response 5)
- IFITM1 (interferon induced transmembrane protein 1)
- IGBP1 (immunoglobulin binding protein 1)
- IGF1R (insulin like growth factor 1 receptor)
- JUND (JunD proto-oncogene, AP-1 transcription factor subunit)
- KIZ (kizuna centrosomal protein)
- KLHL24 (kelch like family member 24)
- LETMD1 (LETM1 domain containing 1)
- LTA4H (leukotriene A4 hydrolase)
- MAST4 (microtubule associated serine/threonine kinase family member 4)
- MCL1 (MCL1 apoptosis regulator, BCL2 family member)
- MINDY1 (MINDY lysine 48 deubiquitinase 1)
- MN1 (MN1 proto-oncogene, transcriptional regulator)
- MTUS1 (microtubule associated scaffold protein 1)
- MXI1 (MAX interactor 1, dimerization protein)
- MYC (MYC proto-oncogene, bHLH transcription factor)
- MYLIP (myosin regulatory light chain interacting protein)
- NAV2 (neuron navigator 2)
- NDRG1 (N-myc downstream regulated 1)
- NEFL (neurofilament light chain)
- NOP53 (NOP53 ribosome biogenesis factor)
- NR4A2 (nuclear receptor subfamily 4 group A member 2)
- NRCAM (neuronal cell adhesion molecule)
- NUPR1 (nuclear protein 1, transcriptional regulator)
- OPHN1 (oligophrenin 1)
- PAN2 (poly(A) specific ribonuclease subunit PAN2)
- PCBP2 (poly(rC) binding protein 2)
- PIK3IP1 (phosphoinositide-3-kinase interacting protein 1)
- PLCB4 (phospholipase C beta 4)
- PNRC1 (proline rich nuclear receptor coactivator 1)
- POLR1D (RNA polymerase I and III subunit D)
- RALGDS (ral guanine nucleotide dissociation stimulator)
- RBPMS (RNA binding protein, mRNA processing factor)
- RFX5 (regulatory factor X5)
- RNASE1 (ribonuclease A family member 1, pancreatic)
- RPS11 (ribosomal protein S11)
- RPS4Y1 (ribosomal protein S4 Y-linked 1)
- SAT1 (spermidine/spermine N1-acetyltransferase 1)
- SH3BGRL (SH3 domain binding glutamate rich protein like)
- SMAD3 (SMAD family member 3)
- SNHG32 (small nucleolar RNA host gene 32)
- SOCS2 (suppressor of cytokine signaling 2)
- SPATA20 (spermatogenesis associated 20)
- SPSB3 (splA/ryanodine receptor domain and SOCS box containing 3)
- ST6GALNAC2 (ST6 N-acetylgalactosaminide alpha-2,6-sialyltransferase 2)
- SYF2 (SYF2 pre-mRNA splicing factor)
- SYT1 (synaptotagmin 1)
- TNFSF10 (TNF superfamily member 10)
- TSC22D3 (TSC22 domain family member 3)
- TSPAN7 (tetraspanin 7)
- WASL (WASP like actin nucleation promoting factor)
- WDR45 (WD repeat domain 45)
- YPEL5 (yippee like 5)

Down-regulated or lower (71):
ACOT7 ATAD2 BRCA1 CD320 CDC25A CDC42 CDC6 CKS1B CYCS CYP1B1 DCXR DHCR7 DNAJC9 DSCC1 DTL EBP ENO1 EREG EXO1 FABP7 FAH FEN1 FKBP14 GINS1 GINS2
GLIPR1 HAT1 HELLS ICMT IMPA2 JPT1 LMNB1 LTF MCAM MCM10 MCM6 MELK MYBL2 NME1 ODC1 PARP2 PDSS1 PNP POLD3 POLE2 RAD51 RDH11 RFC2 RFC3 RFC4
RGCC RIOX1 RRM2 SDF2L1 SKP2 SMCO4 SQLE SRM SRPRB STRA13 TCL1A TFRC TIPIN TMPO TRIP13 TSPYL5 TUBB6 TUBG1 UCHL3 USP7 ZWINT

Gene list: LJP006 MCF7 24H-GSK-2126458-0.04
